Organism: Homo sapiens
Source: CM4AI KOLF21J CRISPRi Gene Perturbation Atlas, Harmonizome

Up-regulated genes (305):
A1CF, ABCG5, ABHD14B, ABI3BP, ACAN, ACE2, ACOT12, ACP4, ACTL10, ACTL8, ADAM18, ADK, ADNP2, ADRA1D, AKR7A3, ALX1, AMIGO1, ANKRD23, APOC4, ARHGAP20, ARSI, ASB18, ATG14, ATG9B, ATP2B1,
ATPSCKMT, AWAT1, AZU1, BAAT, BCCIP, BCL2L13, BMP8B, C1orf115, C1QTNF2, C22orf23, C8orf74, C8orf89, C9orf43, CACNA1S, CACNA2D4, CCDC175, CCDC187, CCDC91, CCR6, CD53, CD8A, CDKL2, CER1, CERKL, CFAP57,
CHN1, CHRD, CHST3, CHST5, CHTF8, CIDEB, CLCF1, CLCNKA, CLDN22, CLIC2, CLTRN, CLYBL, CNTFR, COL17A1, CROCC2, CSNK1G3, CTSB, CYP2C18, CYP2J2, DCAF4L1, DCTPP1, DCX, DDX47, DEFB131B, DENND3,
DNASE1L2, DND1, DRD1, DYDC1, EBF4, EBI3, EIF3CL, EIF4G3, ELAC1, ENTPD5, EQTN, ERI3, ESPNL, ETV2, FABP12, FAM151A, FAM234B, FAM78B, FAR2, FBXO39, FEZF1, FGF21, FGF22, FILIP1, FNDC1,
FOXN4, GABRR3, GALNT9, GC, GDPD3, GJA3, GJD2, GLUD1, GNB1L, GOLGA1, GPR179, GREP1, GRID2, GRIN1, GRM5, GRM6, GSTT4, H1-6, H2AC12, H4C1, H4C3, HAL, HES4, HGH1, HLA-DOB,
HMGCLL1, HMX1, HRH1, HRH3, HS3ST1, HTRA3, ICAM5, IDUA, IL12A, IMPG1, INAVA, IRGM, ITGB3, JAGN1, KCNK3, KLHDC4, KLHL2, KLRK1, KRTAP13-4, LCAT, LEP, LHFPL2, LRRC4C, LRRC74B, LRRN4,
LRTM3, LSAMP, LY6G6C, LY6G6D, LYPD5, MAGEB17, MAP7D1, MATCAP2, MCOLN3, MEIS2, METTL22, MLN, MRLN, MROH2B, MS4A5, MSH6, MSN, MST1R, MTA1, MTMR7, MTPAP, MYBL2, MYBPHL, NBPF20, NCAN,
NDST4, NGB, NUTM1, OAS3, OCM, OR10A2, OR2V2, OR56A1, OTP, OVCH1, OVOL3, PABPC1L2B, PABPC4, PARVG, PAX5, PCDH8, PCDHAC1, PCDHGB7, PDZRN3, PELI2, PFDN4, PGBD4, PGLYRP1, PITX2, PLA1A,
POU3F2, PRC1, PROCA1, PROKR1, PRR35, PTH1R, PTPRG, RAB3GAP2, RAB40A, RASA3, RASAL3, RBM20, RBM44, RBP2, RELB, RETREG1, RGPD3, RIPK4, RIPPLY2, RNASE1, RNASE9, RNF115, ROPN1, RPA2, RPAP1,
RRAGC, RXRA, SBSPON, SCAPER, SCRT2, SCTR, SEL1L2, SELENOH, SEMA4F, SH2D7, SHBG, SHC4, SHCBP1L, SIRT6, SLC12A6, SLC14A2, SLC16A7, SLC28A1, SLC35B4, SLC39A10, SLC71A1, SLITRK1, SMPD1, SPAAR, SPATA9,
SPDYC, SPHK1, SPI1, SPMIP2, SRL, ST6GAL2, STING1, STKLD1, SUPT3H, SYNDIG1L, TAFA3, TAPBPL, TARM1, TAS2R31, TASP1, TBX10, TEX46, TFAM, THEMIS, TIGD3, TLL2, TM4SF1, TMC3, TMEM176B, TMEM225B,
TMEM236, TNFRSF1B, TNFSF9, TNRC6B, TRAPPC10, TRIM56, TRIM72, TSSK6, TTBK1, TTC23L, TTC24, TTC39B, TTPA, TUBB8B, UGT1A8, UNC119B, UPB1, URAD, USP26, VSTM1, WDR47, WNT9B, XCL2, YBX1, ZDHHC11B,
ZDHHC20, ZNF391, ZNF404, ZNF503, ZNF879

Silenced gene: SRSF3
